Gene set: 24hr monocrotaline
Species: Rattus norvegicus
Database: Enrichr library TG GATES 2020
Set type: genes differentially expressed in rat or human cells and tissues after a compound
Resource: https://toxico.nibiohn.go.jp/english/

Genes (171):
Zfp597, Rasgef1b, Sulf2, H2az1, Tcf19, Spc24, Vrk1, Tuba4a, Prpf39, Reep6, Serpine2, Gadd45g, Mgmt, Aurka, Cenpm, Ncaph, Col14a1, Usp2, Pclaf, Dtymk, Thyn1, Mdm2, C18h18orf54, Wfdc2, Sult1e1,
Mybl1, Igfals, Fundc2, Rrm1, Pdk4, Adora2b, Cd320, Nfil3, Proser2, Klf3, Ttk, Gstm3, Ugt2b7, Plekhh1, Rnf144b, Top2a, GM4961, Enpp4, Inhba, Ephx1, Oaf, Hmmr, Mcm7, Gsta3, Epb41l1,
Dab1, Atad2, Fgl2, Il6r, Myc, Ccng1, Sox4, Srd5a1, Pttg1, Gins4, Zfp367, Kif11, Topbp1, Cdca3, Cxcl12, Osgin1, Cdk1, Pbk, Pcp4l1, Akr7a3, Mknk2, Cadps2, LOC102549042, Lin7a, Slco1a6,
Prc1, Sh3bp5, Nrip1, Chchd6, Nusap1, Kntc1, Kif20b, Immp2l, Dipk2a, Ccna2, Eppk1, Cdt1, Gne, Cdkn3, Sds, Comtd1, Cks2, Pcna, Uhrf1, Hyal3, Klf13, Aldh1b1, Aldh1a1, Klf9, Timm8a1,
Cenpk, Crppa, Dctpp1, Alas2, Poteml2, Spring1, Stard13, Sik1, Fars2, Snrpa1, Mki67, Cdkn1a, Zfp354a, Batf2, Cdca5l1, Cyb561, Nfyb, Adh4, Spc25, Pcdh18, Slc25a25, Pdgfrb, Cidea, Ect2, Epcam,
Pptc7, Fkbp5, Atp11c, Irx1, Brd10, E2f1, Prlr, Adamts1, Mnd1, Rsad2, Nek1, Apoa4, Spa17, Bmp4, Sri, Irgm2, Hbs1l, Aen, Mcm4, Racgap1, Rpa2, Lpin1, Dimt1, Prkab1, Slc34a2,
Ccne2, Kif22, Foxo1, Id2, Dut, Vxn, Edem1, Rfc4, Actr2-ps1, Cyp26b1, Baiap2l1, Cmss1, Tk1, Ugt2b34l1, Ddhd1, Mcm5, Esco2, Asrgl1, Reln, Knstrn, Ccnb2
